Organism: Homo sapiens
Source: Enrichr library RNAseq Automatic GEO Signatures Human
Set type: genes differentially expressed between conditions of a GEO RNA-seq study

Up-regulated or higher (250):
FBXO17 ZFP36L2 TGOLN2 TMEM40 SLC35F6 LETM2 GSK3B ASAP1 ZFHX3 MANSC1 SYCP2 S100A11 PDE1C HPCAL1 PTPRF TMPRSS15 SEMA5A KLF7 P3H4 PIM1 SSH1 PTK6 CXCL8 KIAA1549L SLC6A8
MAPK13 RNF212 ISYNA1 INAVA SHB HKDC1 SLIT2 BHLHE40 NPAS2 DCBLD2 AMIGO2 CARS1 DUSP5 ISL2 WNT7B HBEGF SOX9 S100A9 IL1RAPL1 SLC45A3 ASIC1 BNIP3P41 ANK2 CHAC1 IL1B
FOXP4 LRP1B RAI14 AC005077.14 EPAS1 JAG1 INHBA SH3RF2 RUNX1 TNRC18 CAPRIN2 VEGFA IL33R DGKG SYNE3 GALNT10 CYP26B1 PPARD FLG NFIX AADACP1 PRDM1 SH3KBP1 SEMA4B MIDN
FBXO27 ITGA5 PHGDH RFFL NOTCH3 APOBEC3G SPRR1B RAB11B BAZ2A RNF128 SRRM2 FOSL1 FRAS1 MCRIP2P1 KMT2D BCL9L LARGE2 GPT2 YEATS2 NAV1 CANT1 STX16 CSTB COL12A1 CAMTA2
MTRNR2L12 IER3 DGKD TSPAN7 IL1RAP SLC43A1 STC2 ETS1 CYB5R2 MRGPRX3 PFKFB3 SH2B3 ZFP36L1 LRP1 RHBDF2 STMN3 ZFAND3 LSR COL18A1 ADGRL1 DLGAP4 SLC47A1 HAS3 RHOB SPTBN1
CEACAM5 BMP7 PDLIM7 VLDLR ZMYND8 IGF2BP2 BDKRB2 ATXN2L SEMA7A LAMA4 CALB2 ZXDC PPP4R4 RASSF10 SEMA4A ACP7 RP11-495P10.9 DOCK6 FNDC3B LAMB3 SOX13 DNMBP ITGBL1 KRT6B SELENOW
SPRY4 NIBAN1 TBL1X L1CAM PHLDB2 AHDC1 ADGRG1 BMS1P15 PRSS21 QSOX1 SEZ6L2 NLRP1 AMOTL1 ZMIZ1 SMAD3 MYEF2 RASAL1 RNF44 EHD1 SDC4 PLAUR BCAN DLC1 CRNN CEACAM1
CTSC AKAP12 PARD6G IL17RD GSDME PLXNA1 PXDN SPRR3 AL034550.1 SEMA3A NFKB2 EVPL PCK2 PODXL PLIN4 H1-0 CDH19 KRT4 FRMD4A CALML3 TGFA WNK2 MYH14 RP11-96O20.4 SERTAD2
MST1R PDCD1LG2 FERMT1 UQCRFS1P1 COL16A1 TNFRSF21 GFPT2 CELSR2 SPHK1 LGALS3BP PLCXD2 BAG2 SLC67A1-AS SPRR1A ADM2 HOXA11 HR AXL FBXO41 SLC52A3 PGF PRAG1 INSYN2B TMEM63A NDRG1
SLC7A5P2 FAM157A GJA1 ATAD3C MYEOV IL13RA2 SPRED2 LOXL2 EREG ANKRD6 UGT1A5 COL13A1 SGSH SRC GRHL1 TMEM256-PLSCR3 MAPRE3 BARX2 ZNF750 SLAIN1 GPX2 ARHGEF2 PLAT MYCN IL1A

Down-regulated or lower (250):
ABHD3, ACAT2, ACLY, ACSL1, ACSL3, ADI1, ADIPOR2, AIF1L, AMACR, AP5M1, APOC1, ARHGAP18, ARHGAP42, ARHGAP45, ARHGEF3, ARHGEF38, ARRDC3, ASAP3, ATL3, ATP8A1, AZGP1, BIRC3, BLVRA, BORCS7, C1orf21,
CAPZA2, CAVIN2, CCND3, CCNG1, CD14, CDA, CDC42, CDC42SE2, CDKL2, CEP15, CEPT1, CETN2, CHCHD7, CHN1, CLDN8, CMKLR2, COL4A6, COMMD3, COMMD6, COPS2, CPNE3, CROT, CYP27B1, CYP51A1, DBI,
DENND2D, DHRS4, DIXDC1, DNAJC15, DNAJC25-GNG10, DNER, DPY19L1, EBP, EFCAB7, EID1, EIF3E, ELMOD2, ELOVL5, EMD, EMP2, EPM2A, EPS8, ERG28, ERICH5, FAABTP, FADS1, FDFT1, FDPS, FGD4, FKBP5,
FLNA, GATM, GCHFR, GCLC, GCNT1, GDA, GGPS1, GJA3, GLMN, GMFB, GMPR, GNG11, GPRC5C, H3C6, HMGCR, HMGCS1, HMGN3, HNMT, HNRNPH2, HSD17B7, HSD3B7, IDH1, IDI1, IFT74, IGFBP7,
IL18, INSIG1, IRX2, IRX5, ISM1, ITSN1, JPH2, KIFAP3, KLF9, KRT81, KYAT3, LCP1, LGALS3, LGR4, LRP11, LSS, MAT2B, MATCAP2, MCAM, ME3, METTL25, MICB, MMAB, MPC2, MPP1,
MPZL1, MSLN, MSMO1, MT1E, MVD, MVK, NDUFA1, NDUFA12, NDUFB1, NEBL, NEMF, NEXN, NIPAL2, NIPSNAP3A, NNMT, NT5C3A, OPN3, PANK1, PCDHAC2, PCYT2, PDCL, PELI2, PIK3C2G, PIK3R1, PINK1,
PKIB, PKN3, PLCD1, PLCG2, PNLIPRP3, PPA2, PPP1R16B, PROB1, PRR15L, PRTFDC1, PTGR1, PTGS1, PTPRR, PXMP4, QNG1, RAB32, RAP2A, RASSF8, RBM3, RBMXL1, RIMBP3C, RP11-347C12.3, RP11-408P14.1, RP11-598P20.5, RP11-885L14.1,
RPL34, RPS27L, RPS29, S100A13, SC5D, SCD, SCNN1A, SCNN1B, SCP2, SECTM1, SERPINB13, SERTAD4, SHMT1, SLC16A7, SLC1A3, SLC25A1, SLC25A46, SLC30A9, SLC35D1, SLC71A1, SNX7, SORBS2, SPAG7, SPTLC3, SQLE,
STARD4, STEAP4, STXBP3, STXBP5, SULT1E1, SYBU, SYNE4, SYNM, SYT12, SYTL2, TACC1, TCAIM, TCEAL1, TENT5B, TFCP2L1, TH, TMBIM4, TMC5, TMEM178B, TMEM50B, TMT1A, TOPORS, TOR4A, TRAFD1, TRAM1,
TSC22D3, TSPAN3, TWIST2, TWSG1, UBL3, UNC5B, VAV3, VGLL3, VPS36, VPS50, WASHC4, WFDC2, WI2-1896O14.1, ZBTB47, ZMYND11, ZNF160, ZNF185, ZNF20, ZNF22, ZNF44, ZNF443, ZNF572, ZNF625-ZNF20, ZNF71, ZNF799

Gene list: Selective Non-Coding Rnas Model GSE98393 3
Study: GSE98393
